Organism: Homo sapiens
Source: Enrichr library LINCS L1000 Chem Pert
Set type: genes differentially expressed after treatment with a drug or compound
Resource: https://clue.io/

Up-regulated or higher (50):
PRAMEF11, GNAI2, IGF2R, DBH, IL16, IGFALS, NR0B2, APOOL, IDH3B, KNOP1, SEC63, KDM5B, ECPAS, MTCL1, IMPG1, RENBP, LARP1, TBC1D1, DKFZP434A062, ATP6V0A1, TOX4, CYP1A2, ADCY9, ARHGAP22, CASQ2,
NR0B1, DNPH1, AGRN, NR3C1, MAPRE3, CRYGB, HSPA1L, PTMA, BAHCC1, NR3C2, RIPOR1, ATG3, LIMCH1, BCKDHB, ZNF83, COMMD8, TFDP2, CA5BP1, OLFML2B, ZNF821, DICER1, CPNE6, CDKN2A, ID4, CRYGC

Down-regulated or lower (130):
A1CF ABI2 ABLIM1 ADAM11 ADAM22 ADCK2 ADCY10 ADH5 ALDOC ANKRD36BP2 ANXA11 ANXA5 AQP1 ARG2 ARHGAP25 ARHGAP32 ARID3B ARID5B ARL4D ARPC2 ARSD ASB1 ASIC2 ASMT ATG9A
ATP2A3 ATP9A B4GALT1 BAZ2A BORA BRD7 BTG3 CARMIL1 CASKIN2 CASP3 CAT CCHCR1 CCN2 CD180 CD3G CD4 CD6 CES3 CHD3 CHI3L1 CLEC16A CMAS CNIH1 COPZ2 CREBBP
CSF3 CSH1 CTRL CYLD CYP27B1 DAP DAXX DNAI2 DNAJA3 DNALI1 DRAP1 DSP DUS1L DYNLT3 EBF2 EDNRB EED EGFR ELK4 ESRRA FBXO11 FKBP4 FOXC2 FTCD GGTLC2
GINS4 GJB1 GLP2R GNPDA1 GOLGA2 GYS1 HAND2 HDC HEG1 HEMK1 HLTF HROB IGHM ISOC1 ITGB3BP JMJD6 JPT2 KAT6A KIF14 KLF9 KLHL21 LIPA LSM14A MAP2K5 MNAT1
NALF2 NOP16 NUSAP1 OXA1L PAXBP1 PPIL2 PRC1 PRDM1 PSMD2 RAB3GAP1 RPN1 SKIC2 SLC19A4P STAT5B TMCO1 TMEM97 USP14 XPNPEP2 YRDC ZNF586 ZNF783 ZNF787 ZNF79 ZNHIT2 ZNHIT3
ZNHIT6 ZSCAN12 ZSCAN16 ZYX ZZEF1

Gene list: CPC010 MCF7 6H-dactinomycin-10.0
